Organism: Homo sapiens
Source: Enrichr library RNAseq Automatic GEO Signatures Human
Set type: genes differentially expressed between conditions of a GEO RNA-seq study

Up-regulated or higher (250):
KCTD15, MAGED1, TP53INP1, TFPI2, P3H2, LSP1, DCLK1, SOX12, RASL10B, LARP6, TXNIP, CNIH2, USP11, APBB1, MYL9, LTBP2, ST8SIA1, SYNPO, LOXL1, LRRC3, CCN1, FBXO44, HMCN1, CYBRD1, PLXDC1,
LRRC4C, NANOS1, OLFML2A, GXYLT2, FHL1, MRC2, TGFB1, PNMA8B, NFIX, PGF, TUBB4A, ARHGAP24, F2R, TTC7B, PITX2, PODNL1, SERPINA1, COL1A1, PLOD1, PTN, LHFPL6, PODXL, COL6A2, GPRC5B, ID3,
LACTB, ADAMTS10, DNAJC25, TPP1, CCBE1, ARHGEF9, AHRR, PLTP, IFNAR2, MAP1LC3B, ADRA1D, KIF7, NTNG2, ANXA6, ITM2B, ITGA10, HTRA1, APLP1, HOXC10, SCD5, ZNF703, BMP4, EDN1, SCUBE3, NABP1,
MYH10, C17orf107, SH3BGRL, HS3ST3B1, GPR55, DBN1, IGFBP3, KIAA0408, LAT, DISP2, SOX18, POGLUT2, SLC7A10, FILIP1L, PPP1R3F, SEPTIN5, FMNL3, SCAMP5, TENT5A, DNAJB5, FOXN3, NATD1, SAMD11, SPARC, PXDC1,
PLXND1, HSD17B14, CTIF, REEP2, PCBP4, PBXIP1, MAPK8IP1, OLFM2, TAGLN, FZD2, SDC2, CTSF, ARG2, IFNGR2, SLC29A4, CLTCL1, B3GNT9, ADGRA2, UGCG, RCAN1, CYTL1, SLC39A13, ACOX3, FCGRT, FBXO17,
TMEM44, RP5-1187M17.10, SEMA6C, SORCS2, SMARCD3, TGFB2, GALC, SEMA5B, MMP14, TSPYL2, SERPINF1, KIRREL2, DYRK1B, NOG, FGFR1, EHD2, TMEM130, MSX2, ACKR3, PLD3, NOTUM, FBLN1, SHISA4, DDIT4, RCN3,
PRSS23, ATP6AP1, GALNS, PCDHGC3, ST6GALNAC6, SELENOM, AXL, ADGRB2, RUSC2, CIB2, F2RL2, ADM, RPS27L, GJA3, GNG7, ALDH2, NPTXR, MXD4, GNAO1, ENG, STEAP3, SLC6A8, GPR176, IGFBP4, DNM1,
PNMA2, NCK2, CCDC80, MAN1B1, MATN2, RAMP1, CHAC1, SYDE1, SDC3, FKBP11, COL2A1, ST3GAL2, MN1, TSPAN9, ATXN7L1, ASAP3, VIPR1, AC011043.1, HBEGF, KLRC2, EBF4, ZNF219, ATP8B2, ERF, FAM171A1,
CCN2, LOXL2, ARHGEF40, MAGED2, INSR, RGS9, PKDCC, GPR173, EML5, SMARCA1, ZDHHC8BP, KIZ, MICAL1, UQCRC2, TRIM9, SYT11, B4GALNT1, SLC2A11, PLA2G15, EDEM2, GFPT2, TPM1, TLCD5, C4A, NUMBL,
NFATC1, ARMCX2, NISCH, MAF, P3H1, MRAS, WFS1, LIPA, SSR4, CD99, GLIPR2, SUSD2, TGFB3, PNRC1, LIX1L, CILP2, EFEMP2, TUBA1A, AZIN2, ZNF423, NREP, SLC26A2, BMF, B3GALT1, SLC27A1

Down-regulated or lower (250):
ABLIM3, AC005077.14, AC008265.2, ACP6, ACTC1, ADAM15, ADAM8, ADGRF1, ADGRG6, ADH1C, ADRA1B, AHNAK2, AIM2, AMMECR1, ANK3, ANO1, ANTXR2, AP005901.1, AP1S3, APOOP2, ARAP2, ARB2BP, ARFGEF3, ARHGAP27, ARHGAP29,
ARHGDIB, ATP1A1, ATP1B1, B3GNT3, BATF, BCAN, BIRC3, BNIP3P2, BRDT, C1orf226, C2CD4D, CAB39, CARD16, CCN3, CCNYL1, CD22, CELSR1, CEP170B, CHDH, CHMP4C, CMPK2, CORO1A, CRYBG1, CYP2C9, DAPK1,
DDX60, DHRS2, DNAH2, DNMT3B, DOCK9, DSG2, DSP, DUSP6, EEF1A2, EHF, ELFN2, ELOVL7, EMP2, ENTPD3, EPB41L4B, EPPK1, EPS8, EREG, ESRP2, ETV4, EXPH5, FAM110C, FBXO36P1, FERMT1, FGD4,
FGD6, FGFR2, FOXA1, FOXC1, FUT9, GABRG2, GALNT18, GBP6, GCH1, GCLM, GCNT2, GPR158, GPR39, GRIN1, HLA-K, HLA-V, HMGA1, HMGB2, HOOK1, HS3ST1, HS6ST2, HSD11B1, IGKV1OR-2, IGKV1OR-3, INAVA,
ITPR3, JPH1, KANK1, KCNK1, KCNQ3, KCNQ5, KCNV1, KHDRBS3, KIAA0040, KLF4, KLF5, KLHL13, KRT16P1, KRT18, LAMA5, LCK, LINC00431, LIPG, LLGL2, LMO7, LRATD2, LRRCC1, LYN, MAB21L4, MACC1,
MANSC1, MAPK13, MARVELD2, MAST4, MBNL3, MBOAT1, MCF2L, MICB, MIR9-1HG, MLPH, MST1R, MYEOV, MYH6, MYO5C, MYO6, NCALD, NEBL, NECTIN1, NET1, NGEF, NIPAL1, NKX2-1, NOS1AP, NPBWR1, NRIP1,
NT5E, NUP210, NWD2, OAS3, OSBPL3, PAG1, PAK6, PAX9, PCED1B, PDE2A, PI16, PKP2, PLEKHA6, PLIN2, PLS1, PRDM8, PRMT2IP, PSMA8, RAB27B, RASEF, RBP1, REPIN1, RESF1, RHPN2, RNF43,
RP1, RP11-216M21.1, RP11-544M22.13, SACK1A, SACK1B, SACK1H, SAPCD2, SEMA4D, SEMA5A, SFTA3, SH3PXD2A, SH3TC2, SHC3, SHISA3, SHROOM2, SLC16A14, SLC25A10, SLC35F3, SLC45A3, SLCO3A1, SLCO4A1, SLIT2, SMAGP, SMARCA4, SMIM35,
SOD3, SOX21, SPATS2L, SPINK5, SPTBN2, SRPX2, ST18, ST3GAL1, STEAP1, STK26, STMN3, SVIP, SYK, SYT1, SYTL2, SYTL5, TAOK3, TC2N, TENM4, TFAP2A, TGFA, THEM5, TJP2, TMC5, TMCO4,
TMEM139, TMEM154, TMEM265, TMEM270, TMEM62, TMTC2, TNFAIP8, TNFRSF10A, TPD52, TRIB1, TRIM10, TRIM15, TRIM24, TRIM55, TSPAN1, TSPAN13, TTC9, UNC13D, UNC93A, VSNL1, WNT9A, ZFR2, ZNF165, ZNF697, ZSCAN12P1

Gene set: Swi Snf Alters Nrf2 GSE162611 2
Study: GSE162611
